Organism: Homo sapiens
Source: Harmonizome dataset Tahoe Therapeutics Tahoe 100M Perturbation Atlas
Set type: drug perturbation
Association: gene-drug perturbation associations by differential expression of gene following drug perturbation
Measurement: gene expression by RNA-seq

Increased expression (100):
- AKAP12 (A-kinase anchoring protein 12)
- ITPR2 (inositol 1,4,5-trisphosphate receptor type 2)
- OSMR (oncostatin M receptor)
- THSD4 (thrombospondin type 1 domain containing 4)
- MTHFD1L (methylenetetrahydrofolate dehydrogenase (NADP+ dependent) 1 like)
- AFF3 (ALF transcription elongation factor 3)
- PDE10A (phosphodiesterase 10A)
- TAS2R14 (taste 2 receptor member 14)
- ERRFI1 (ERBB receptor feedback inhibitor 1)
- PARP14 (poly(ADP-ribose) polymerase family member 14)
- SENP6 (SUMO specific peptidase 6)
- FTH1 (ferritin heavy chain 1)
- PRKCE (protein kinase C epsilon)
- HMGA2 (high mobility group AT-hook 2)
- RNF213 (ring finger protein 213)
- DENND5B (DENN domain containing 5B)
- TANC2 (tetratricopeptide repeat, ankyrin repeat and coiled-coil containing 2)
- CUX1 (cut like homeobox 1)
- H1-0 (H1.0 linker histone)
- EIF4G3 (eukaryotic translation initiation factor 4 gamma 3)
- R3HDM2 (R3H domain containing 2)
- PYGL (glycogen phosphorylase L)
- ITGA2 (integrin subunit alpha 2)
- PITPNC1 (phosphatidylinositol transfer protein cytoplasmic 1)
- KRT18 (keratin 18)
- PHLDB2 (pleckstrin homology like domain family B member 2)
- SHANK2 (SH3 and multiple ankyrin repeat domains 2)
- DSPP (dentin sialophosphoprotein)
- ZBTB1 (zinc finger and BTB domain containing 1)
- PATJ (PATJ crumbs cell polarity complex component)
- MKI67 (marker of proliferation Ki-67)
- EGFR (epidermal growth factor receptor)
- EIF2AK2 (eukaryotic translation initiation factor 2 alpha kinase 2)
- CSGALNACT1 (chondroitin sulfate N-acetylgalactosaminyltransferase 1)
- EHBP1 (EH domain binding protein 1)
- IGF2 (insulin like growth factor 2)
- DNAH14 (dynein axonemal heavy chain 14)
- IFI6 (interferon alpha inducible protein 6)
- LOXL2 (lysyl oxidase like 2)
- KCNMA1 (potassium calcium-activated channel subfamily M alpha 1)
- DFFA (DNA fragmentation factor subunit alpha)
- MAP3K20 (mitogen-activated protein kinase kinase kinase 20)
- FMNL2 (formin like 2)
- SCD (stearoyl-CoA desaturase)
- PLEC (plectin)
- MACF1 (microtubule actin crosslinking factor 1)
- HLA-C (major histocompatibility complex, class I, C)
- HLA-E (major histocompatibility complex, class I, E)
- ASAP1 (ArfGAP with SH3 domain, ankyrin repeat and PH domain 1)
- MMP12 (matrix metallopeptidase 12)
- NCOA7 (nuclear receptor coactivator 7)
- ETV6 (ETS variant transcription factor 6)
- FAM168A (family with sequence similarity 168 member A)
- SHC1 (SHC adaptor protein 1)
- RABGAP1L (RAB GTPase activating protein 1 like)
- SUPT3H (SPT3 homolog, SAGA and STAGA complex component)
- STAT1 (signal transducer and activator of transcription 1)
- PMEPA1 (prostate transmembrane protein, androgen induced 1)
- SEMA3C (semaphorin 3C)
- PTK2 (protein tyrosine kinase 2)
- SIK3 (SIK family kinase 3)
- STAT3 (signal transducer and activator of transcription 3)
- ERO1A (endoplasmic reticulum oxidoreductase 1 alpha)
- PNPT1 (polyribonucleotide nucleotidyltransferase 1)
- RASSF8 (Ras association domain family member 8)
- RYR3 (ryanodine receptor 3)
- ATG7 (autophagy related 7)
- CDCP1 (CUB domain containing protein 1)
- YARS1 (tyrosyl-tRNA synthetase 1)
- NPAS2 (neuronal PAS domain protein 2)
- TBC1D22A (TBC1 domain family member 22A)
- BMAL2 (basic helix-loop-helix ARNT like 2)
- SCMH1 (Scm polycomb group protein homolog 1)
- AGO2 (argonaute RISC catalytic component 2)
- BRCA1 (BRCA1 DNA repair associated)
- FCHSD2 (FCH and double SH3 domains 2)
- PRRC2B (proline rich coiled-coil 2B)
- DOCK1 (dedicator of cytokinesis 1)
- EXOC4 (exocyst complex component 4)
- TPM2 (tropomyosin 2)
- DHFR (dihydrofolate reductase)
- GRAMD1B (GRAM domain containing 1B)
- WDR70 (WD repeat domain 70)
- DTNB (dystrobrevin beta)
- WWTR1 (WW domain containing transcription regulator 1)
- PPFIBP1 (PPFIB scaffold protein 1)
- PHF21A (PHD finger protein 21A)
- FAM13A (family with sequence similarity 13 member A)
- HIVEP2 (HIVEP zinc finger 2)
- STC1 (stanniocalcin 1)
- RPS6 (ribosomal protein S6)
- MEMO1 (mediator of cell motility 1)
- SAMHD1 (SAM and HD domain containing deoxynucleoside triphosphate triphosphohydrolase 1)
- ATP9B (ATPase phospholipid transporting 9B)
- CEP250 (centrosomal protein 250)
- AOPEP (aminopeptidase O (putative))
- DCUN1D4 (defective in cullin neddylation 1 domain containing 4)
- KMT5B (lysine methyltransferase 5B)
- ADARB2 (adenosine deaminase RNA specific B2 (inactive))
- ATP13A3 (ATPase 13A3)

Decreased expression (100):
GAPDH, TFPI2, HSP90AB1, UBC, PABPC1, TMSB10, VIM, PTMA, TXNRD1, NPM1, HSP90B1, PCBP2, RPS27A, POLR2A, HNRNPA2B1, HSPA5, ENO1, EIF4A1, RPL23, CALM2, NAP1L1, TOP2A, MYL12B, KTN1, HSP90AA1,
NIPBL, PGK1, ITGB1, RPL5, KDM3A, ACTG1, MARCHF4, CSDE1, RPL37A, PKM, CCT4, RPS8, TPI1, RPS3, SEPTIN7, RBM39, ARL6IP1, USP34, LDHB, PRRC2C, MYL12A, SPDYA, RACK1, ATP5F1B, POTEF,
OGA, PLCB4, TEAD1, IPO7, MCL1, LDHA, RTN4, WSB1, TPX2, NUCKS1, CALU, XPO1, TRIO, DDX5, PTGES3, CSNK1A1, EIF5B, PDIA6, RPL31, PPP1R12A, RBM25, CAP1, XRCC5, VDAC1, YWHAE,
TAX1BP1, SFPQ, TNPO1, DNAJC5, RPS29, BRD2, IGF2BP3, YBX1, WDR45B, MATR3, FTL, GNAI3, LRPPRC, TRIP12, SPAG9, RPL9, ZFAND3, HNRNPU, RPS12, PFN1, EIF3A, NFAT5, GOLGA4, SYNCRIP, TUBA1B

Set: Amsacrine_NCI-H23
Amsacrine perturbation in NCI-H23 cell line (Tahoe Therapeutics)
